Perturbed factor: NCOA1 (DataSet_03_189)
Organism: Homo sapiens
Source: KnockTF
Method: differential expression after knockdown or knockout of a transcription factor or cofactor; direction is not given

Most changed genes, in the source's order (500):
NCOA3, PDE9A, RIPK1, APPBP2, NCOA1, MATN2, NF2, AKAP12, TIMP1, ACTN2, CYP27B1, CTDSP2, DPP6, ACTG2, MSMO1, KIF20A, TACR3, CDC25C, DTL, DHRS2, CCNA2, GSTA2, FGL2, BRCA1, CEACAM5,
CDC6, MYCN, PAQR7, EXO1, LOXL2, HSD17B6, HSD17B3, CFHR4, EMP2, LIG1, INPP4B, CYP11A1, SERP1, CDC25B, ARHGAP11A, PIK3CG, INSIG1, MEIS1, LOX, OXTR, WDHD1, APOBEC3B, ARL1, PRIM1, CSN3,
MUC20, PDE4A, SLC38A2, ZAP70, SMARCD3, NDUFA12, SI, MACROD1, PA2G4, DSCC1, TFRC, FLNA, GAPDH, CDH3, PLPP1, SLC16A6, GLIPR1, ARID5A, PPP3CB, LIFR, HEY2, AKR1C4, ERO1A, ATAD2, NFIX,
RNASEL, RND3, CHAF1B, NDRG1, ODC1, CENPE, CDR1, PSMC3IP, IGF1, HES1, MT1B, RRP7A, HEY1, ACSL3, TIGD1, PHYH, EHMT2, SAG, PSMC3, SLBP, SHBG, ANTXR1, PLA2G4A, FKBP5, ARRB2,
SIX1, GZMA, RBMX, KLK4, UXT, RALB, FOS, ANXA2, SPP1, FHL2, EGFR, PPIC, CENPQ, COL7A1, TCF7, SKIL, RBAK, SPDL1, TEAD4, KCNAB1, PTPA, ARG2, H2AC6, MMP2, SAA4,
HSD3B2, TRPM8, EP300, MAP4K1, CHD8, CD69, VEGFB, SMARCC2, DDT, ADCYAP1, TNRC6B, ERCC1, GNL1, PCTP, PATZ1, MSR1, ZZZ3, NENF, NMB, ID2, CXCL8, RAD9A, GPI, ARHGDIA, FKBPL,
MGMT, TNFAIP3, MAPK6, TGIF1, RPL13A, NSD2, ADD3, IQGAP2, POLR2A, DDB2, DUSP4, PELP1, UAP1, FABP2, ABI2, RAN, OSR2, RBBP6, KHDRBS1, JADE2, NAIP, IGFBP6, PAK1IP1, RPLP0, MX2,
ATP1B1, SORBS3, SASH1, C1D, LAT2, CYP1A2, STK39, TARP, NSD1, CASP8, USP26, SOX4, DNM1L, CD4, GCHFR, SYTL2, LRRC14, CARM1, FKBP4, OTUD4, IFNA21, CEBPD, UCHL5, CCNG1, PDLIM7,
STUB1, PAQR6, AP2S1, GNAI2, ICAM3, HMBS, PHLDB2, MMD, SQLE, RELN, PTPN11, GLI3, PAQR5, CROT, RECQL, MLLT3, CBX1, GALNT1, NELFCD, ATP2A1, ACTN4, HNRNPA1, ST7, MYLK, DLX1,
IDH3B, EFNA5, SLCO1B3, SCN1B, TSHB, HSF1, CDKN1A, PGC, RACK1, C4B, PRKCA, P4HA1, H1-0, HSD17B10, SRD5A1, LMO2, GSTZ1, GLI2, AQP5, SUSD6, HLA-DOA, ETV1, PALM2AKAP2, B4GALT1, C1orf21,
MTDH, SPATC1L, EFCAB6, NCK1, IPO5, BMP2, UBE2I, SLC25A11, ADORA2B, AATF, KCNAB3, ZNF148, HES6, PPARGC1A, ZMIZ2, LAMA4, RAD50, RAD54B, DDO, MAP3K10, GGCX, MRPL39, SSB, CD302, H4C14,
SSR3, ABHD2, CLK2, RBM10, SORD, MOCOS, PIAS2, SRSF2, CITED2, CDK4, SLC22A3, ETFA, KRT6C, SEC61B, PKN1, TNK2, CXADR, SOCS2, ST3GAL1, SNU13, CYP3A4, PRKDC, H2AZ1, KRR1, PKIB,
CYP19A1, WAS, KDM5A, COMMD1, KCNAB2, HPRT1, MED1, ESD, DDX17, HIVEP3, GADD45G, NME3, MAPT, CDC27, RBM14, TCF4, AIMP1, SNX19, AKR1C1, EIF4G1, VAV3, DNAJB1, IGF2, IGFBP3, DSC2,
SMARCAD1, FTH1, SUCLG1, LRRN1, YY1, BPTF, SUOX, CLU, TFF2, DECR1, RAB6A, CUX1, FLOT2, KLF5, EEF1E1, PPM1K, AIF1, GSK3B, ZNF177, ARL4D, DHPS, TNFAIP8, PRAME, MAF, SMARCA2,
UBE2L3, NRIP1, PPIA, NFIA, ZFX, LRRC31, SEC14L1, AP3S1, CDKL5, ESR2, ITGAV, MAPK15, SLC9A6, SREBF2, CCT4, HDAC7, TGFB1I1, ST8SIA1, ARID1A, PTCH2, APOD, RELA, PSMA1, NR2C1, PHLDA2,
HMGCL, THBS1, ASAH1, GNAQ, DYRK1A, TRA2B, LONRF1, XBP1, SEMA5A, XRCC6, PPIB, FMO5, NCOA6, PFDN5, SLC31A2, MANEA, USP10, MXI1, IRF2, HSPA5, CTH, MAPKAPK3, MAP4K5, EAF2, COX5A,
ERI2, DDR1, DNTTIP2, UBA3, NCOR1, CREB3L2, SLC4A3, COPS3, HMGCR, PIAS1, NPAT, PRDX1, MSH3, COL5A2, PURA, TRO, AMIGO2, ACVR1, CSTB, TAF6, MAP3K11, STK17B, TAF9, SMARCA4, SNAP25,
CAMKK2, TRPC1, RBPJ, ZNF133, GFER, FABP3, SLC15A2, SAP18, SELENBP1, NDUFA9, SHMT2, BAZ1A, C1orf116, GSTT2, RCN1, RHOA, CFTR, ACTR3, FADS1, UBE2V1, HSPA4, SDK1, ENO2, BARD1, PPP1CC,
KDELR2, NUDT5, MRPL33, CAV1, EIF5B, ACHE, PAQR9, ARHGEF12, CYP1A1, SRD5A3, ZBTB16, ENPP5, ZNF318, SMARCA1, VAPA, LPGAT1, KYNU, CTSB, SLC12A2, SYNJ1, AGPAT2, SFPQ, IDH1, UBE2K, FCER2,
CBX3, PIK3R1, TRAM2, CSH1, COLEC12, SMAD3, ZNF268, TLE1, ITGB5, AKAP1, PBX2, CCNG2, CPSF6, RAB1A, RAD54L2, KLF4, STAR, HYAL3, SDHA, S100A11, AGR2, IL1RN, VHL, PYGB, HPR
